Organism: Homo sapiens
Source: Enrichr library LINCS L1000 Chem Pert Consensus Sigs
Set type: genes differentially expressed after treatment with a drug or compound
Resource: https://maayanlab.cloud/sigcom-lincs/#/Download

Up-regulated or higher (247):
ABCC3 ABCC4 ACAT2 ADARB1 ADAT1 ADIPOQ AGL ALDH5A1 ALPP AMIGO2 ANOS1 AOPEP APOLD1 APPBP2 ARPC4 ASNS ATG3 ATOX1 ATP2A3 AUTS2 BASP1 BEX3 BIK BLNK BPHL
BTBD3 BUD31 CA4 CACNA1A CALB1 CANT1 CAPG CAST CCL19 CCL5 CCL8 CCNG2 CCR5 CD1E CD27 CD36 CD3D CD79A CD8A CD9 CDA CDR2L CEMIP CETN2 CHAC1
CHN1 CKB CLC CLEC10A CLEC7A CLIC3 COBLL1 COL11A1 COL5A2 COQ8A COXFA4 CPA3 CPD CRISP3 CST1 CTSC CWH43 CXCL13 CXCL9 DCAF8 DDX5 DNMT1 DSC2 DSP E2F5
EGR2 EHF EIF5B ENTPD4 EPB41L4B EPHA3 F13A1 F3 F5 FAIM FCER1A FGFR3 FHL1 FJX1 FOXF1 GABRE GBP1 GFAP GNA15 GNAS GNG10 GNLY GOLGA8A GPM6A GRIA2
GZMA GZMK HACD2 HAPLN1 HBD HOPX ID1 IGFBP5 IL32 INHBB IQCE IQSEC1 ITGAV ITGB4 KBTBD11 KCNN4 KLF13 KRT16 KRT7 KRT81 LAMB3 LEF1 LIMK2 LMO3 LRIG1
LRRN3 LSS LYZ MAP3K5 MAP7 MARCKS MATN2 MB MEIS1 METTL3 MEX3D MICAL2 MINPP1 MKNK1 MMP9 MPO MREG MSLN MTA1 MTCL2 MUC16 MUC5B MYBL1 MYOF NBEA
NDRG1 NDUFB1 NEUROD1 NFKBIB NR2F1 NTM NUDT6 OFD1 PAEP PAGE4 PALLD PAPSS2 PCOLCE2 PCP4 PCSK1 PDE8B PDGFC PEA15 PERP PIAS3 PKIA PLCB4 PLXND1 POU2AF1 PPBP
PRKCD PRKCI PRKX PRR16 PTCH1 PYGB QPCT RBM47 RELB RRM2 RRS1 S100A10 S100A14 S100A8 S100P SCD SCRG1 SEMA3C SGPP1 SHC1 SIRT3 SLC1A3 SLC24A3 SLC2A1 SLC7A5
SLITRK5 SLN SMAD6 SMARCD2 SMYD2 SNCAIP SNRPD2 SOX9 SPATA2L SPIB SPINK4 SRI STUB1 SUV39H1 SYBU SYNDIG1 TAL1 TCIM TESK1 TGFBI TMEM100 TNNC1 TNNC2 TNNT1 TOX
TRAF3 TRAPPC6A TRPS1 TSEN2 TUBB3 TUBB6 TXNDC9 UBA5 UBE2C UBQLN2 UQCR11 VAMP8 VDR WDR45 WDR7 WIPI1 XPO7 XYLT1 ZDHHC11 ZNF185 ZNF83 ZNHIT1

Down-regulated or lower (244):
HSPA2, ALDOB, IFI27, MMRN1, MAOB, DFFB, ANXA10, PHACTR1, FXYD1, LMO2, MSX1, PTBP2, B3GNT2, OXA1L, SRP54, QDPR, RRAGD, ZWILCH, CHP2, GBE1, IRAK3, BAG2, SIGIRR, SLC1A1, TFPI2,
SSH1, PDE4B, DNAJB4, SERPINF1, EIF5A, MX2, ASRGL1, UGCG, SERPINA3, MYLIP, GALC, IFI16, GNG12, ARMCX1, STEAP1, CTSH, ACP5, IKZF1, HLA-DRB1, FMOD, KRT19, DLD, HEATR1, GPBP1L1, PROM1,
CDKN1C, HLA-B, PJA2, COLEC12, CTR9, DGLUCY, FKBP1B, PMP22, ABCG1, BBX, IL33R, CASP2, STK32B, HTATIP2, IGF2BP3, BCHE, MAGEA3, BTG2, MMP10, MX1, PRAME, NRN1, LSP1, LTF, DCT,
TRIM38, GLB1L2, CCL20, BAG3, SWAP70, GATA3, CYB5R2, CDK17, ME2, ALDH1A1, MAP3K8, CDC20, ARHGEF6, CCNT1, CFI, HMOX1, AK1, SLC43A3, MOCOS, P2RX4, SERPINA5, SELENOP, RBP1, PIK3IP1, AK4,
GSTA1, GDF15, CASP10, GULP1, MTUS1, RAB14, NR4A2, FAH, CILP, KCNMB1, EDN1, FUT8, TGFBR3, ALB, IPO13, BEX4, ACAT1, CAVIN3, LAPTM5, DNAJB9, AXL, ALDH1A2, IFIT1, APLP2, HSD17B2,
PNMA8A, CD93, SLC7A7, ALDH1A3, MN1, PLK2, HERC5, ZNF331, SLC67A1, VNN1, ARMCX2, ARG1, MSRB2, ERP29, THBS2, KLHDC2, BTG1, CXCL1, CXCL6, YME1L1, DMBT1, BNC2, PGC, PIP4K2A, RSF1,
SNX7, HLA-E, IFITM3, OAS2, SMAD3, IFITM2, CYP4B1, MCOLN1, COPS7A, RNF128, ISG20, MT1E, HAL, TFPI, NRIP3, MTPAP, MTF2, IQGAP2, GPNMB, RAI14, FEZ1, HLA-F, FN1, SERPINB9, BMI1,
PLSCR4, CAV1, PDZK1, PIP, MGP, ICAM2, GLI3, MAGEA6, EYA1, F2RL1, RNH1, EDNRB, MACF1, RYBP, PLAT, GPX3, PTER, RAB8B, AKR1C3, PLIN2, OPHN1, DAPK1, CXCL8, ABCD3, HOXC6,
FAR2, ANPEP, HSPB1, PDP1, MAGEB2, HS3ST1, ARHGAP32, HLA-C, PTGIS, ENPP4, SFTPD, GAL, CYBA, AKAP12, SAT1, TEX30, AP1S2, CLEC2B, TEX10, MYH11, LDB2, DUSP1, CASP1, GAS1, MDK,
CAPN3, GATM, SNAPC1, EIF5, IFI44L, ZBTB18, IFIT3, PON3, ZW10, EPHX1, TCN1, FABP5, STAM, DLK1, BSCL2, SLIT2, ATF7IP, CREM, MBP

Gene set: SR-48692
